Organism: Homo sapiens
Source: Harmonizome dataset LINCS L1000 CMAP Chemical Perturbation Consensus Signatures
Set type: small molecule perturbation
Association: gene-small molecule associations by differential expression of gene following small molecule perturbation
Measurement: gene expression by L1000 assay

Increased expression (256):
HSP90B2P, FZD5, LAMA3, PJA1, STK25, ITGB5, TBXA2R, SERPINA10, NUP62, TRH, RHOD, KALRN, MAPK13, ANO1, WSB2, SHB, PPP1CA, CDK14, TCF4, TINAGL1, EDAR, MARCKS, AQP5, PIH1D1, LY6G6D,
TLK1, NPR2, CTAGE9, COL5A1, DYNC1I2, ARG1, TBC1D2, RIMBP2, NDUFA10, ENTPD3, DPP3, ENC1, ITIH3, ADGRA3, MCC, TAT, F2, OLA1, SHANK2, DOK4, CYP3A5, ZFPL1, CBR1, CCND1, DENND5A,
CEACAM1, COL10A1, BDH1, STX1A, QDPR, IL22RA1, SH3PXD2A, SLC5A5, RAPGEFL1, HLX, GPX2, DDX54, SLC2A1, GPR35, H6PD, VTN, DDN, CAMK2A, METTL8, ENG, RNF39, FLOT1, AGPS, NUDT3, COX7A1,
PLCD1, ABCB4, ACTL6B, MSX1, CRP, PTDSS1, CTBP1, SNED1, TUBB2A, AOC1, PRB1, PLS1, SSH3, PRB3, PRKD2, ARL6IP4, GABRA3, TENM4, USP7, C8B, STUM, OR7C1, WNT2, GNAT2, SERPINF2,
AIP, ID2, ITGBL1, HTATIP2, SAA4, TPM3, FCAR, TUBA4A, MTSS1, MARK4, MFAP2, WIZ, PDGFRB, KLK13, DUSP6, VCAN, DDAH2, SLC10A1, CEACAM6, P2RX4, ST18, LSM1, ZBTB35, LYPD3, MANSC1,
LRRC61, SERPINC1, SPRR2B, UNC5B, TBC1D1, C8A, FKBP1B, ARID3A, MEF2C, CLEC11A, CHST1, PPP2R1A, IQSEC1, CFHR2, CD248, ASXL2, TFAP2A, EPS8L2, BACE1, DLK1, DHX34, CTIF, PTGIS, NQO1, DMPK,
KIF5A, MTERF3, PRPF31, MTHFSD, PUS1, CNGB3, MYH10, C5, CLCA2, MBL1P, SERPIND1, TSC2, TMPRSS11D, ANXA11, NSD2, ZFTRAF1, LTBP2, APOA2, CYP2C9, PRDX4, CXCR4, APOL1, ALDH8A1, C9, PRB4,
KIF3B, TSPAN14, HNRNPA3, COXFA4L2, GTPBP3, TGM1, HTR1E, QSER1, TTR, KRT16, PHACTR1, COLGALT1, FZD10, IL21, SLC17A9, HPX, ARHGEF17, VPREB1, USF2, LRRC32, PSMC3, PLPBP, ITIH2, PPP1R13L, SOWAHC,
CLIP3, F9, RHOBTB1, MGAT1, OR12D2, SCMH1, CES1, OLR1, MDFI, ACTN1, SYNPO2L, ADCY3, SPAG4, DYNC1I1, PPL, UTS2, MYO1D, RAB17, PRR4, COG4, ADGRA2, IVL, TSEN34, BABAM1, LEF1,
DEFB1, ANXA10, MASP2, PLAGL2, ABCA11P, SPRR1A, APOA1, CYP2C18, F7, ARL4D, ERCC2, DENND2D, TCL1B, ETNPPL, PITX2, HTR1F, CHMP2A, MTUS2, ACTC1, LRRC42, KAT5, HP, RCAN2, AK4, LRP5,
INTS8, PPME1, TFF2, CPNE1, CHST15, SIPA1L3

Decreased expression (254):
CENPM, ACTL8, SLC28A2, PVT1, VAV1, H4C1, SLC9A2, ST3GAL5, CD3G, HOXD13, CLCA1, HHLA2, SPATA6, SLC8A1, B3GALT5, TENM1, FAM90A1, MAP2K7, NOS2, FADS1, TTC19, BBS4, ATAD5, RSPH14, REG3A,
DNAH9, IGSF9B, CD3E, BZW2, TST, PRKAR2B, TUBAL3, PI15, CTNND2, IFT27, DRG1, ETF1, CHST5, TARP, AVPR2, CD7, TNMD, REG1A, FYB1, GRIA4, CASP5, AP4E1, SIGLEC1, ROPN1B, CCDC47,
TBC1D15, FBXL14, H2AC25, SLC12A1, MOCS2, TRAT1, CD1E, IL2RG, USP29, SHCBP1, ADAMDEC1, ZMAT5, CCNA2, SLC2A4, SLC27A6, SYCP2, SH2D1A, TESPA1, MC3R, ANXA13, SULT1B1, H4C7, CCNJL, KIAA1614, SPINK4,
TMED3, SERPINB7, WRN, RAD51AP1, CDON, CHST11, OR11A1, BMP2K, PLGRKT, OR2J3, GRAMD1B, ARHGEF6, ASTN1, ZNF362, BCL2L14, SLC25A17, CPVL, FABP7, KLRB1, MIA, LPIN1, RNF186, INPP5K, ATP8B4, KRT31,
LCP1, SOCS2, HDAC4, ART3, CFAP45, KRT85, CSF1R, EP300, UQCR10, MSH4, EPHA5, SPINK2, CNNM1, ST3GAL4, LINC02249, TXN2, MAGOHB, KCNK13, ZNF711, RAP1B, ST13, ADNP2, HMGXB3, AQP7, UMOD,
BRME1, TRMT9B, NPRL2, RBM28, CDADC1, MUC2, BCL7A, SRCAP, FAM153A, FAM110D, LPXN, PTTG1IP, RPS28, TCP10L, SMPDL3A, IFNW1, GTF3C4, H2BC13, STEAP4, IL33, MMP20, MOK, TREH, POMZP3, MMP3,
PIGL, KCNJ16, CES3, S100B, C1QA, CCNA1, KRT81, KCNE1, SIGLEC7, CSF2RB, GALC, MYO3A, NHERF4, CBLIF, PPARGC1A, TRIM33, POU3F1, ATP4A, LNPEP, SLC46A3, PPY2P, EMC9, CXCR2, DTNA, SELPLG,
ARHGAP19, AJAP1, TACR1, ST8SIA1, CLDN14, FCGBP, TFPI2, CNNM4, PCYT1B, ACAP1, TRAF3IP3, XPO4, RARRES1, IL33R, CD44, NCOA4, DMXL2, CADM1, ASB7, PLA2G7, ZG16, ENOSF1, SOX30, MOB3B, HS3ST3B1,
CCR4, CTSW, LLPH, IGSF1, JOSD1, FAM182A, NYX, NR5A1, LRP2BP, MRPS11, FUBP3, CDKN2C, TYROBP, SLC16A10, CEP55, REG1B, PLD1, MTMR9, WDR73, ACACB, CENPU, SLC5A6, KLHL4, AMD1, PPP2R2D,
PRSS50, SEC61G, CAB39, TAF1B, ZBTB16, ADGB, H1-5, LYZ, PDE8B, KLHL11, MC2R, IL1R2, CD2, KCTD5, TRIM2, PARD6B, GOLGA6A, PCDH9, CLDN7, POLR1B, RCAN3, RAD51, POU3F2, DOCK3, MTMR10,
C3orf52, CSF2RA, DEFA5, FGL2

Gene set: BRD-K67665252
